Gene set: BRD-K92571446_WZ-3105_BT20_24_h_0.04_um
Species: Homo sapiens
Database: Harmonizome dataset LINCS L1000 CMAP Signatures of Differentially Expressed Genes for Small Molecules
Set type: small molecule perturbation
Association: gene-small molecule associations by differential expression of gene following small molecule perturbation
Measurement: gene expression by L1000 assay

Increased expression (42):
1060P11.3, ABCC4, ATP1B1, BAG3, BANK1, C1orf115, CD52, CDKN1A, CRISP3, EMP1, EMP3, ENC1, EPS8, EZH2, FAS, FBP1, GLUL, GRB14, H2BC12, H2BC12L, H2BC21, H2BC4, H2BC5, IL7R, JMJD6,
KLF4, MAP4K4, MLPH, NELL2, NRGN, PLK1, PTN, REEP5, S100A12, S100A7, SFN, SLC4A4, STC2, STEAP1, TFF1, THUMPD1, TMSB15A

Decreased expression (31):
TRIP6, PLAC8, PTP4A1, AKR1C2, DDX17, MAPK13, POP4, TNS3, TIMM9, EIF5, MRPL12, IMPDH2, AKR1C3, SLC25A11, ARFIP2, ARID4B, MRPL57, NIPSNAP1, AURKB, NFIB, BEX3, ID3, CPNE3, PYCARD, MCM3,
TCIM, KRT18, SLC2A5, MAB21L2, SIK1, MAN1A1
